Organism: Homo sapiens
Source: Enrichr library LINCS L1000 Chem Pert
Set type: genes differentially expressed after treatment with a drug or compound
Resource: https://clue.io/

Up-regulated or higher (50):
IDO1, NEDD9, ADAM10, LRRC8D, ACAT1, PNKP, KRT18, CXCR4, DYRK3, F2RL1, SGK1, KCTD12, VCAN, RGS10, SCGB2A1, HSPA6, RBP4, ID1, NNMT, NDRG1, TLCD3A, HOXC10, MSLN, STAT1, FABP4,
LXN, FGF13, MUC4, ALDH8A1, PTGS1, PXDN, HEXB, HOXC6, CCL5, SIRPA, CAST, GSTA1, GSN, NFATC3, KRT17, AQP3, PRUNE2, LGALS2, IRS2, CLEC11A, SULT1C2, MFAP5, FBLN5, GNG11, DPYSL2

Down-regulated or lower (61):
- KIF5B (kinesin family member 5B)
- CAV1 (caveolin 1)
- NEBL (nebulette)
- PIP4K2A (phosphatidylinositol-5-phosphate 4-kinase type 2 alpha)
- TF (transferrin)
- MTPAP (mitochondrial poly(A) polymerase)
- ATP5F1C (ATP synthase F1 subunit gamma)
- CCP110 (centriolar coiled-coil protein 110)
- KRT19 (keratin 19)
- NPR3 (natriuretic peptide receptor 3)
- TPM4 (tropomyosin 4)
- S100A8 (S100 calcium binding protein A8)
- PLOD2 (procollagen-lysine,2-oxoglutarate 5-dioxygenase 2)
- S100A9 (S100 calcium binding protein A9)
- SSBP2 (single stranded DNA binding protein 2)
- NR2F1 (nuclear receptor subfamily 2 group F member 1)
- SERINC3 (serine incorporator 3)
- POSTN (periostin)
- TGFB1 (transforming growth factor beta 1)
- ABCG2 (ATP binding cassette subfamily G member 2 (JR blood group))
- UPF2 (UPF2 regulator of nonsense mediated mRNA decay)
- LRP4 (LDL receptor related protein 4)
- SEPHS1 (selenophosphate synthetase 1)
- BMI1 (BMI1 proto-oncogene, polycomb ring finger)
- DDX21 (DExD-box helicase 21)
- SCARB2 (scavenger receptor class B member 2)
- CXCL5 (C-X-C motif chemokine ligand 5)
- ABI1 (abl interactor 1)
- RHOBTB3 (Rho related BTB domain containing 3)
- NRIP1 (nuclear receptor interacting protein 1)
- EREG (epiregulin)
- PARD3 (par-3 family cell polarity regulator)
- PCDH9 (protocadherin 9)
- SVIL (supervillin)
- YME1L1 (YME1 like 1 ATPase)
- TRAM1 (translocation associated membrane protein 1)
- RANBP2 (RAN binding protein 2)
- SELENOP (selenoprotein P)
- CRABP2 (cellular retinoic acid binding protein 2)
- CXCL8 (C-X-C motif chemokine ligand 8)
- NES (nestin)
- GPRC5A (G protein-coupled receptor class C group 5 member A)
- TMEM45A (transmembrane protein 45A)
- GTPBP4 (GTP binding protein 4)
- STAM (signal transducing adaptor molecule)
- WAC (WW domain containing adaptor with coiled-coil)
- CHN1 (chimerin 1)
- QPRT (quinolinate phosphoribosyltransferase)
- ADCY1 (adenylate cyclase 1)
- HERC5 (HECT and RLD domain containing E3 ubiquitin protein ligase 5)
- RGS5 (regulator of G protein signaling 5)
- WASF1 (WASP family member 1)
- ELOC (elongin C)
- CDC123 (cell division cycle 123)
- COL1A2 (collagen type I alpha 2 chain)
- HSPA14 (heat shock protein family A (Hsp70) member 14)
- KCNJ2 (potassium inwardly rectifying channel subfamily J member 2)
- SESN1 (sestrin 1)
- C6orf62 (chromosome 6 open reading frame 62)
- TNS3 (tensin 3)
- MSRB2 (methionine sulfoxide reductase B2)

Gene list: LJP005 PC3 24H-trametinib-10
